Gene list: mefexamide-7478
Species: Homo sapiens
Database: Harmonizome dataset CMAP Signatures of Differentially Expressed Genes for Small Molecules
Set type: small molecule perturbation
Association: gene-small molecule associations by differential expression of gene following small molecule perturbation
Measurement: gene expression by microarray

Increased expression (99):
ABCC3, AMH, ANKRD26, APOC1, AQP3, ARTN, ATAD2B, BAIAP2, BCL2L10, CAPG, CEMIP2, CEP104, CLMN, CRISPLD2, CRY2, CXCR4, DALRD3, DGCR2, DPP4, EPHA1, FBXL6, FGFR1, FLJ11710, GNG7, GPR37,
HOMER3, HSD17B11, IFIT5, IKBKE, IL9R, INKA2, ITIH2, KCNN4, KIAA0930, KLF2, KLHL22, LIN7A, LMO2, LPCAT4, LRCH4, LRRFIP1, MACO1, MAP2K7, MAP4, MAPK12, MIER2, MPZL1, MRPS14, NAAA, NF2,
NPIPB3, OGA, OPRPN, PASK, PAX5, PCDHB3, PDK2, PEX1, PIM1, PITPNM1, PKNOX1, PLK3, POLH, RANBP1, RBCK1, RECQL5, RNFT2, S100A7, S100A8, S100A9, SFTPB, SIPA1L1, SLC16A3, SLC35D2, SLC4A4,
SLC7A8, SYNJ1, TDRD3, TFEB, THAP3, TMC7, TMEM158, TMT1A, TOR4A, TSC22D3, TTLL5, TUBA4B, UBE2L3, VARS1, VASH2, VIPR1, WDFY3, ZBED1, ZER1, ZMIZ2, ZNF141, ZNF41, ZNF747, ZNF787

Decreased expression (98):
TMSB15A, SLC7A2, RAB3A, DNMT3A, MC1R, APLP1, NUDT13, PTPN9, FMO4, ZNF219, ELMO3, CLCN5, DOCK1, TMUB2, GIT2, NPL, CAMK1, TRABD, SECISBP2, NDRG4, OSGEPL1, SMPD2, THRAP3, XAB2, GAN,
FRS2, SMARCAL1, KMT5A, ZXDC, CEBPA, SLC35F5, HLA-J, TSPYL2, STAG3, PLCG2, TMPRSS4, VGF, NDE1, CTSK, PLA2G10, RANGRF, KYAT1, BCL11B, FAM86C1P, CDK3, NECTIN3, GPX2, H4C4, CCZ1B, LIMS2,
ZNF778, KCNMB4, HEY2, POLE, ZNF573, ALOX15, KCTD20, ZBTB39, MRM1, TESK2, MXD3, TMEM209, LGALS4, HS1BP3, H2AC18, BRAF, ABCC4, SCHIP1, CD82, ZNF668, PAIP2B, ATAD3A, LTBP2, EPHA2, SLC38A12,
CLSPN, IFT122, HS3ST3A1, USB1, GPR27, SREK1IP1, CASP3, RPL23AP32, KLHL28, FAM184A, GADD45G, NACA2, SLC25A23, TMED1, LMBR1L, ZCWPW1, RWDD2A, PEX26, H4C6, TDRD1, FLVCR2, TAB1, LCP1
